Silenced gene: MTARC1
Species: Homo sapiens
Database: CM4AI KOLF21J CRISPRi Gene Perturbation Atlas, Harmonizome

Up-regulated genes (233):
HLA-DPA1 CIITA SBK3 MAGEA4 RGS4 LTB4R OTUD5 IHH SAMD7 FAIM2 DNAJC14 SEC14L4 TEX11 MCEE ZNF562 FADS6 BCL2A1 STK4 ABCA10 SLC7A9 TSPAN1 DHFR2 DQX1 NPIPA2 ZNF843
CEP72 B3GNT9 LOC124902694 ACTB UBQLNL OR52N2 DLK1 CLEC20A RGS11 C1orf116 C1orf167 MPZL3 NHSL1 BMP3 CHRNB3 ODAD1 CLEC14A PGBDF ANGPTL3 TIGD3 VAV1 ADPRS PP2D1 IL1R1 PCDHGA2
IL16 PLEKHG7 OPN1LW SOX1 PTH1R CETN2 BMP2 TEKTL1 CCDC170 PSMA8 NELL1 SLC22A25 CEP290 SLC25A20 NLGN4X ARMCX5-GPRASP2 FGL2 NOTCH2NLR PHOSPHO2 PKD2L1 IQCC TUBA4B TFR2 TRARG1 LAPTM5
SLC38A8 NSD2 PRSS33 RGPD4 ACVRL1 CXCL14 PDPK1 ADGRF5 PHACTR3 PUS7 G6PC2 SPAG1 SIRPD TBX5 OR2A5 HRG SERTAD4 GPR52 TPPP3 AMER2 NCOA5 AXDND1 SMCO3 SPATS1 EIF4E1B
SLC40A1 IQGAP3 SLC29A1 GMCL1 WAPL TEX29 TSHZ1 TAF2 MPIG6B SERPINB3 MAMDC4 XRCC3 CTAGE9 NYX OXCT2 DMRTC1 IL12A AMBP UTS2 ARHGEF38 PHF10 CPHXL OPRL1 KHDC1L ABCC11
DND1 IFI6 LPAR5 NPIPB9 GATA1 GYPE MGARP DNAI7 ASB10 KDM4B GLB1L2 CDH13 NPNT ERN2 PAK2 LGALS14 DSG1 TMEM201 TOR1AIP1 PCP2 NFILZ CLCN3 PLPPR5 BTNL8 ZAR1
CACNA1D CCDC152 STING1 NECTIN1 KCNJ16 TIE1 GMPR2 SLC6A12 TMEM179 E2F3 PHF24 NRN1 IFITM10 THOC3 PI4K2B UCP1 IRAG2 SETD5 CABP4 PTX3 GPR22 ENDOU AKIRIN2 C9orf57 HMOX2
TNFSF4 NRGN SAPCD1 DGAT2L6 CCR3 LCT OPRM1 SLC36A2 ADH1A URAD IQCN SLC8A3 TPPP MYO1A ALLC ARSI USP9X PLAAT4 GOLGA8H TMEM164 RSAD2 ANKRD55 PICALM MEIS1 KCNT1
SLC7A6 F2 TMEM275 IDO2 FABP12 AVPR1B MAP1LC3B SIX1 TEX101 C2 KRT15 C5AR1 ATP1A4 ALX4 PADI1 B4GALNT2 RS1 PCDHGA7 IL9R GTF3C2 ARMH4 DCAF4L1 CXCR2 VWA3A CD38
DMRTB1 HTR2A SPMIP3 RALBP1 CORT CHRNA10 OVOL1 ZFP3
